# Striatum RNA M46 Module (Brown4) PMID26900923

Organism: Mus musculus
Source: Enrichr library HDSigDB Mouse 2021
Set type: gene signatures collected for Huntington's disease research
Resource: https://www.hdinhd.org/

Genes (160):
Slc4a7 Tgs1 Usp47 Rc3h2 Mtrex Cdc27 Nf2 Dnajc5 Tacc2 Gdap1 Dgcr8 Morc3 Astn1 Ibtk Dzip3 Fam117b Cklf Ctdspl2 Stxbp5 Exph5 Tti1 Pcdhga4 Mid2 Pam Rimbp2
Cacng8 Adnp Zdhhc2 Gstcd Rbbp5 Fam120c Cacna2d1 Wdr7 Pogz Snx19 Stat5b Smc2 Cul5 Scaper Dock11 Ncoa1 Cadm3 Tmem106b Dgke Kifap3 Lrch2 Zfx Inpp1 Elmod2 Stx16
Bcas3 Jmjd4 Zswim3 Rab11fip2 Yod1 Bbs1 Nr3c2 Rad50 Stim1 Rab27a Slc9a6 Serac1 Pcnx4 Pcdhga1 Mier1 Marchf6 Sap130 Mlh3 Med14 Sbf2 Tardbp Csrnp3 Pnn Lin7a Ube3c
Myef2l Prpf4 Sugp2 Pcdhga9 Golm2 Nup155 Zmym2 Gpr173 Jak1 Sirt1 Dis3 Lman1 Fam120b Top2b Dgkg Pkd2 Slc35a3 Robo1 Zc3h14 Fubp1 Ddx6 Maml3 Nalcn Cpsf6 Dpp6
Zfp92 Dcp1a Xpot Phf6 Adgrl2 Pcdhga11 Slco4c1 Miga1 Syn3 Wdr59 Wdr35 Cul4b Dlg3 Trpc1 Slitrk4 Pcdhgb1 Pign Paqr3 Grip1 Fndc3a Tmed8 Vldlr Resf1 Cep68 Appl1
Rabgap1 Drp2 Stam2 Ppp4r3b Ogt Msl3 Ipo11 Tmtc1 Pds5b Dhx57 Pcdhga2 Lrrc9 Nmt1 Tet2 Dmd Ppfia2 Smarca2 Relch Pcdh11x Arhgap26 Pcdhb20 Cyb5b Rp2 Rmnd1 Copg2
Dhx36 Exd2 Adat2 Zfr Atxn7l1 Nedd4 Ipo8 Pdik1l Epha3 Nipal3

Study: PMID:26900923
